Organism: Homo sapiens
Source: Enrichr library LINCS L1000 Chem Pert Consensus Sigs
Set type: genes differentially expressed after treatment with a drug or compound
Resource: https://maayanlab.cloud/sigcom-lincs/#/Download

Up-regulated or higher (240):
TFRC, DLK1, PRKCQ, RFC2, FBXO11, GREB1, MRS2, SIRAL2, SERPINB2, PTX3, MRPS30, PI3, AFP, SPINK5, GATAD1, NDRG2, YME1L1, AMT, MRTO4, TMEM230, FXYD3, NARS2, POLR1D, EIF3L, COG7,
SMAD1, DCLRE1C, SLC24A3, CFAP20, DCTPP1, B3GNT2, POLE3, SPON1, IDH3B, SFN, MRPS16, SOD2, NDUFAF4, MRPL57, ATP6V0A2, CEBPG, IGFBP2, MSH6, IGLL1, DCT, EHMT2, PCLAF, PEG3, QRSL1, MLF1,
PDZRN3, UQCRC2, ZNF106, SLC16A6, SNCAIP, ATP6V1B1, ALDH5A1, DCAF16, SMC6, MRPS35, SCGB1D2, TSPAN7, PSMB9, RAB5IF, DES, WFDC1, ABLIM1, RPIA, DNAJA3, LYZ, RBBP8, MPHOSPH8, NOP53, NOAZFP, KRT6A,
MSMO1, EIF2S3, GPX7, ASB13, DPH2, IDI1, ITGAE, GLUL, PKIG, CYB5A, IMPDH2, LTF, PNN, PPID, SLC27A5, TNNT1, SPRR3, YARS2, NSDHL, RBP1, NOP16, S100P, KAZN, RHCG, RASGRP1,
MCM6, MYB, DHRS2, COX7A2L, SERPINF1, RAB27A, NUP43, PLCXD1, SPRR1A, HPS4, N4BP2L2, SCNN1A, RPS5, TCEAL4, TPST2, OSER1, ZNF394, CD36, SINHCAF, KRT13, ATF3, SDF2L1, NPIPA1, PRMT1, UBE2G2,
COG2, COLEC11, HIRA, MYH10, S100A8, TUBGCP4, THAP12, S100A14, TYR, S100A7, PMEL, POLR3K, PLGRKT, ESR1, NIP7, RMND1, MIS18A, RFC4, FBL, APOA2, OXA1L, GJA1, PCP4, LIAS, RNF130,
RSL1D1, WT1, CSTA, CKB, MCM2, SERPINB4, NXT1, RFC3, GPHN, HPGD, HSD11B2, CRABP2, CHEK2, CTSH, ALDH1A2, UTP14A, IDH2, ELP5, PAXIP1, SPRR2B, SUCLG1, ESRP1, SNRPD2, AKAP9, MREG,
MEIS1, KLK8, AHCY, EMX2, TCEAL9, CRABP1, SIAH2, DHRS11, TYRP1, CA12, PFN2, TMEM50B, PCNA, BDH1, CCNB1IP1, NME4, ANKRD27, IMPA2, PPP1R15A, SKP2, SHQ1, PPP1R13B, AHSG, FOSL2, LRPPRC,
NDEL1, NPIPB3, MPO, SPRR1B, PAK1IP1, NDP, DNM1L, NUPR1, SCGB2A1, HMG20B, RNF138, WDR12, RPL14, PNO1, UBAC1, LDB3, MB, MTPAP, SMARCD3, DPH5, SLC25A6, LY6D, REPIN1, MAOB, PYCR1,
NCOA1, GINS1, CYP4B1, HAL, S100A9, NPDC1, ZNF91, WASF1, RPL10, CLDN7, EIF5A, LYRM4, KLK11, FASTKD5, RPP14

Down-regulated or lower (242):
CTSC, CXCL14, KAT2B, RELB, CTNND2, ELL2, GEM, SORL1, CFH, LOXL2, SLC4A4, TGFBR2, PCDH9, COL4A5, AQP3, RTN1, TXNIP, MMP7, CCR2, ITGA10, BAG3, NET1, DPP4, ANPEP, COL9A3,
LXN, SPAG5, CAVIN3, CLEC2B, PDGFD, TNFSF10, AHNAK2, TFPI, CX3CR1, FBN2, COL9A2, GLG1, LRRN3, LASP1, PARP8, VNN1, DKK1, KIF14, PLOD2, KCNJ16, AGR2, FXYD5, LTBP2, FAM3C, INHBA,
DNMBP, RNF128, GSN, SNAP25, LMO3, GLIPR1, C3AR1, NT5E, ASPH, CAPN2, RPS27L, KRT7, GLRX, CYP1B1, HOXC6, ITPRID2, DPY19L1, ANXA3, FUT8, SLC20A1, SYNM, SLC12A2, WWTR1, IER3, CH25H,
TRIM36, SDCBP, TGFB1, SPATS2L, RUNX3, NAT1, RTN3, LGALS1, OSBPL3, NDRG1, NECTIN3, TCN1, CCL4, CCN1, EGR2, AIM2, IL1B, ALCAM, SIRPA, GPRC5A, ALDOB, ADO, AXL, ITGBL1, ADAMTS1,
DAB2, COL17A1, MLLT11, NOTCH2, IGFBP3, SPOCK1, TFPI2, TNFRSF21, IGFBP6, SOX9, LAMC2, ASPM, ZBTB38, SNX10, GIMAP4, P2RY13, ADD3, KIF20A, RPS6KA1, SFXN3, FZD6, CDCP1, KRT81, AZGP1, PMEPA1,
CSGALNACT1, COL4A1, STC1, ITGA6, SDC4, CDC50A, MET, TGFA, ANXA5, ANGPTL4, OSBPL10, ZNF532, JADE2, PARP4, PCSK1, CD55, NDFIP1, ACTB, AGRN, FGF13, FEZ1, GALNT10, SASH1, LAMA3, WIPF1,
TLR4, FZD2, GPR171, VOPP1, EPB41L3, TPBG, NRP1, JCHAIN, DENND1B, SERPINI1, ATP9A, MYO6, KRT17, SLAMF7, FGF1, SLC2A5, APOD, CDA, NTRK2, ANXA1, DST, MAN1C1, HBP1, TGFBI, SLC1A1,
NINJ1, NELL2, SOD3, SEL1L3, MAP4K4, CNOT4, VEGFC, HOXB7, LAMB3, ARHGEF3, ELK3, ITGB5, APLP2, BASP1, LDOC1, STK17A, IL27RA, ITGA3, CTSZ, DPYD, BNIP3, PDLIM4, MMD, GALC, TNC,
WLS, IER2, MED13, BIK, NDC80, DNAJB2, CEP170, CCN2, S100A11, SLC7A7, PRKCA, ITGB4, ABCC3, MVP, LRP10, PIP, ALDH1A3, PLA2G2A, BICC1, HMGA2, GRIA2, SLC16A4, AMIGO2, LEPROT, DUSP6,
STX1A, EGR1, ANXA2, PLAU, PON2, S100A10, CEMIP2, MYOF, CENPE, PROCR, SCRG1, JPT1, CASP10, MDFIC, TM4SF1, ADGRG1, FBXO2

Set: Repsox
